Gene set: Fenofibrate_HS-578T
Species: Homo sapiens
Database: Harmonizome dataset Tahoe Therapeutics Tahoe 100M Perturbation Atlas
Description: Fenofibrate perturbation in HS-578T cell line (Tahoe Therapeutics)
Set type: drug perturbation
Association: gene-drug perturbation associations by differential expression of gene following drug perturbation
Measurement: gene expression by RNA-seq

Increased expression (100):
- HSPA5 (heat shock protein family A (Hsp70) member 5)
- HSP90B1 (heat shock protein 90 beta family member 1)
- TRIO (trio Rho guanine nucleotide exchange factor)
- FN1 (fibronectin 1)
- HSP90AB1 (heat shock protein 90 alpha family class B member 1)
- MYH9 (myosin heavy chain 9)
- CANX (calnexin)
- ATP13A3 (ATPase 13A3)
- CADM1 (cell adhesion molecule 1)
- NAMPT (nicotinamide phosphoribosyltransferase)
- SPAG9 (sperm associated antigen 9)
- MT2A (metallothionein 2A)
- CALR (calreticulin)
- PTMA (prothymosin alpha)
- SMAD3 (SMAD family member 3)
- CAMTA1 (calmodulin binding transcription activator 1)
- YWHAZ (tyrosine 3-monooxygenase/tryptophan 5-monooxygenase activation protein zeta)
- ZNF292 (zinc finger protein 292)
- ZFAND3 (zinc finger AN1-type containing 3)
- NPM1 (nucleophosmin 1)
- ARRDC3 (arrestin domain containing 3)
- UBC (ubiquitin C)
- TM4SF1 (transmembrane 4 L six family member 1)
- PABPC1 (poly(A) binding protein cytoplasmic 1)
- HNRNPA2B1 (heterogeneous nuclear ribonucleoprotein A2/B1)
- ELL2 (elongation factor for RNA polymerase II 2)
- EEF2 (eukaryotic translation elongation factor 2)
- CSDE1 (cold shock domain containing E1)
- UBR5 (ubiquitin protein ligase E3 component n-recognin 5)
- RLF (RLF zinc finger)
- KMT2E (lysine methyltransferase 2E (inactive))
- FNDC3B (fibronectin type III domain containing 3B)
- PTK2 (protein tyrosine kinase 2)
- ICAM1 (intercellular adhesion molecule 1)
- SOD2 (superoxide dismutase 2)
- ANKRD11 (ankyrin repeat domain 11)
- OGA (O-GlcNAcase)
- PPP2R2A (protein phosphatase 2 regulatory subunit Balpha)
- PJA2 (praja ring finger ubiquitin ligase 2)
- SPTBN1 (spectrin beta, non-erythrocytic 1)
- APP (amyloid beta precursor protein)
- TNFRSF10B (TNF receptor superfamily member 10b)
- USP3 (ubiquitin specific peptidase 3)
- EEF1A1 (eukaryotic translation elongation factor 1 alpha 1)
- STAT1 (signal transducer and activator of transcription 1)
- TNIP1 (TNFAIP3 interacting protein 1)
- LDHA (lactate dehydrogenase A)
- GOLGA4 (golgin A4)
- POSTN (periostin)
- HIVEP2 (HIVEP zinc finger 2)
- DLG1 (discs large MAGUK scaffold protein 1)
- RBM39 (RNA binding motif protein 39)
- MRTFA (myocardin related transcription factor A)
- TNKS (tankyrase)
- RASA2 (RAS p21 protein activator 2)
- GNAI3 (G protein subunit alpha i3)
- WSB1 (WD repeat and SOCS box containing 1)
- ADAM17 (ADAM metallopeptidase domain 17)
- MARCHF6 (membrane associated ring-CH-type finger 6)
- VEGFA (vascular endothelial growth factor A)
- PPP1R15A (protein phosphatase 1 regulatory subunit 15A)
- RAD21 (RAD21 cohesin complex component)
- PDIA6 (protein disulfide isomerase family A member 6)
- PRKDC (protein kinase, DNA-activated, catalytic subunit)
- KDM3A (lysine demethylase 3A)
- RPS8 (ribosomal protein S8)
- KCNMA1 (potassium calcium-activated channel subfamily M alpha 1)
- SLC16A1 (solute carrier family 16 member 1)
- BHLHE40 (basic helix-loop-helix family member e40)
- SHB (SH2 domain containing adaptor protein B)
- ERO1A (endoplasmic reticulum oxidoreductase 1 alpha)
- NAV2 (neuron navigator 2)
- HNRNPU (heterogeneous nuclear ribonucleoprotein U)
- HMGB2 (high mobility group box 2)
- DENND5A (DENN domain containing 5A)
- DYRK1A (dual specificity tyrosine phosphorylation regulated kinase 1A)
- ITGB1 (integrin subunit beta 1)
- EIF1 (eukaryotic translation initiation factor 1)
- QKI (QKI, KH domain containing RNA binding)
- NAP1L1 (nucleosome assembly protein 1 like 1)
- COL4A1 (collagen type IV alpha 1 chain)
- RPS3 (ribosomal protein S3)
- CTNNA1 (catenin alpha 1)
- CALU (calumenin)
- KLF7 (KLF transcription factor 7)
- FMNL2 (formin like 2)
- RPL3 (ribosomal protein L3)
- PDE8A (phosphodiesterase 8A)
- IER3 (immediate early response 3)
- YBX1 (Y-box binding protein 1)
- FXR1 (FMR1 autosomal homolog 1)
- YWHAE (tyrosine 3-monooxygenase/tryptophan 5-monooxygenase activation protein epsilon)
- RNF145 (ring finger protein 145)
- TMSB4X (thymosin beta 4 X-linked)
- RYBP (RING1 and YY1 binding protein)
- SEPTIN7 (septin 7)
- RPL26 (ribosomal protein L26)
- RIPK2 (receptor interacting serine/threonine kinase 2)
- YWHAQ (tyrosine 3-monooxygenase/tryptophan 5-monooxygenase activation protein theta)
- ADAM9 (ADAM metallopeptidase domain 9)

Decreased expression (100):
- IGFBP3 (insulin like growth factor binding protein 3)
- VIM (vimentin)
- NDRG1 (N-myc downstream regulated 1)
- TGFBI (transforming growth factor beta induced)
- SPARC (secreted protein acidic and cysteine rich)
- COL1A1 (collagen type I alpha 1 chain)
- NKAIN3 (sodium/potassium transporting ATPase interacting 3)
- TIMP3 (TIMP metallopeptidase inhibitor 3)
- F3 (coagulation factor III, tissue factor)
- COL1A2 (collagen type I alpha 2 chain)
- SERPINE1 (serpin family E member 1)
- CALD1 (caldesmon 1)
- CDH13 (cadherin 13)
- FBN1 (fibrillin 1)
- GLIS3 (GLIS family zinc finger 3)
- GAPDH (glyceraldehyde-3-phosphate dehydrogenase)
- ADAMTS6 (ADAM metallopeptidase with thrombospondin type 1 motif 6)
- PSD3 (pleckstrin and Sec7 domain containing 3)
- TMSB10 (thymosin beta 10)
- SEMA5A (semaphorin 5A)
- DPYD (dihydropyrimidine dehydrogenase)
- VCAN (versican)
- CLMP (CXADR like cell adhesion molecule)
- TMEM158 (transmembrane protein 158)
- NAV1 (neuron navigator 1)
- LIMS1 (LIM zinc finger domain containing 1)
- ASPH (aspartate beta-hydroxylase)
- CNTN5 (contactin 5)
- TRPS1 (transcriptional repressor GATA binding 1)
- POTEF (POTE ankyrin domain family member F)
- PLOD2 (procollagen-lysine,2-oxoglutarate 5-dioxygenase 2)
- EGR1 (early growth response 1)
- DCBLD2 (discoidin, CUB and LCCL domain containing 2)
- ZBTB20 (zinc finger and BTB domain containing 20)
- COL6A1 (collagen type VI alpha 1 chain)
- LTBP1 (latent transforming growth factor beta binding protein 1)
- COL6A3 (collagen type VI alpha 3 chain)
- IFI6 (interferon alpha inducible protein 6)
- ABI3BP (ABI family member 3 binding protein)
- MAP1B (microtubule associated protein 1B)
- COL5A1 (collagen type V alpha 1 chain)
- CYB5R3 (cytochrome b5 reductase 3)
- HLA-B (major histocompatibility complex, class I, B)
- RBMS3 (RNA binding motif single stranded interacting protein 3)
- PRSS23 (serine protease 23)
- PHLDA1 (pleckstrin homology like domain family A member 1)
- EXT1 (exostosin glycosyltransferase 1)
- PDE3A (phosphodiesterase 3A)
- NEK10 (NIMA related kinase 10)
- ZFPM2 (zinc finger protein, FOG family member 2)
- ITPR1 (inositol 1,4,5-trisphosphate receptor type 1)
- TIMP1 (TIMP metallopeptidase inhibitor 1)
- PDLIM5 (PDZ and LIM domain 5)
- ZC3HAV1 (zinc finger CCCH-type containing, antiviral 1)
- COL6A2 (collagen type VI alpha 2 chain)
- VCL (vinculin)
- LRRFIP1 (LRR binding FLII interacting protein 1)
- TPM4 (tropomyosin 4)
- ITPR2 (inositol 1,4,5-trisphosphate receptor type 2)
- FOXP1 (forkhead box P1)
- ENO2 (enolase 2)
- PLOD1 (procollagen-lysine,2-oxoglutarate 5-dioxygenase 1)
- ACTG1 (actin gamma 1)
- SLC4A7 (solute carrier family 4 member 7)
- SLC24A3 (solute carrier family 24 member 3)
- SDC2 (syndecan 2)
- NRP1 (neuropilin 1)
- NREP (neuronal regeneration related protein)
- MARCKS (myristoylated alanine rich protein kinase C substrate)
- CUX1 (cut like homeobox 1)
- MAGI2 (membrane associated guanylate kinase, WW and PDZ domain containing 2)
- NALF1 (NALCN channel auxiliary factor 1)
- S100A9 (S100 calcium binding protein A9)
- OXR1 (oxidation resistance 1)
- ARL4C (ARF like GTPase 4C)
- PALM2AKAP2 (PALM2 and AKAP2 fusion)
- SORBS2 (sorbin and SH3 domain containing 2)
- P4HB (prolyl 4-hydroxylase subunit beta)
- STC1 (stanniocalcin 1)
- LMO4 (LIM domain only 4)
- PTPRG (protein tyrosine phosphatase receptor type G)
- HDAC9 (histone deacetylase 9)
- COL8A1 (collagen type VIII alpha 1 chain)
- HLA-A (major histocompatibility complex, class I, A)
- PRRX1 (paired related homeobox 1)
- MAML2 (mastermind like transcriptional coactivator 2)
- CMIP (c-Maf inducing protein)
- OSMR (oncostatin M receptor)
- IL6 (interleukin 6)
- CST3 (cystatin C)
- IMMP2L (inner mitochondrial membrane peptidase subunit 2)
- CTSB (cathepsin B)
- EPHB1 (EPH receptor B1)
- SH3BGRL3 (SH3 domain binding glutamate rich protein like 3)
- STC2 (stanniocalcin 2)
- FRMD4A (FERM domain containing 4A)
- IQCJ-SCHIP1 (IQCJ-SCHIP1 readthrough)
- CAMK2N1 (calcium/calmodulin dependent protein kinase II inhibitor 1)
- MRPS6 (mitochondrial ribosomal protein S6)
- SRGAP1 (SLIT-ROBO Rho GTPase activating protein 1)
